Organism: Mus musculus
Source: Enrichr library RNAseq Automatic GEO Signatures Mouse
Set type: genes differentially expressed between conditions of a GEO RNA-seq study

Up-regulated or higher (250):
Asb17, Memo1, Snrpn, Gm10762, Glt8d2, Cmbl, Gpd1, Asb10, Kcnj12, Amd1, Atp13a2, Sord, Smox, Nrep, Msrb2, Tmem8b, Sytl2, Zdhhc16, Hr, Dlk1, Map7d1, Cdk19, Kmt5a, Mn1, Neto2,
Slc60a2a, Fem1a, E2f6, Phkg1, Cdc14a, Igsf3, Col24a1, Aga, Vwa7, Inppl1, Gpd2, Fasn, Nmnat3, Slc30a2, Iqsec3, Prdm5, Cibar1, Scarb1, Cd24a, Gm15833, Kcng4, Vipr1, Polr2m, Lynx1, Trim16,
Crcp, Ankrd24, Zfp768, Kcnc1, Gm11953, Cdk5rap1, Ank, Nudt4, 4833439L19Rik, RP23-389K5.5, Ndufaf4, Tle2, 1700113H08Rik, Ppp2r5b, Prickle3, Gfm2, Tmem201, Slc2a4, Dyrk1b, Wdsub1, Gm11960, Tbkbp1, Adamts2, Pgp, Pdgfrb,
Cacna2d4, Gm14760, Brinp2, Frat2, Gm12537, Def8, Plekhf1, Srl, Nudt19, Zbtb47, Map3k10, Capn3, Gm10293, Zfp691, 5031439G07Rik, Agt, Extl1, Frat1, Aars2, Tfrc, Flot2, Gm10297, Gm973, Eif4e, Fbxl16,
Ptx4, Dab2ip, Zswim9, Aebp1, Ahcyl, Col22a1, Pstk, Gm4609, Mreg, Naa60, Camk1, Hikeshi, Aco1, Lrrc14b, Pkm, Rfxap, Gm3222, Slc35e4, Pabpc4, Col3a1, Gm10549, Narf, Rsad1, Abcb4, Coq2,
Isca1, Nmnat1, Klhl23, mt-Nd1, Apobec2, GM17661, Coa7, 2310002L09Rik, Slc47a1, Slc16a3, Gck, Dnmt3a, Slc26a6, Dusp7, Carm1, Unc45b, Macir, Fam220a, Wif1, Gm8349, C330018D20Rik, Ripor2, Vps9d1, Foxo6, Smarca1,
Dhodh, Kcna7, Dhrs7c, Uaca, Col9a1, Fibin, Dennd4b, Rpp14, Afg3l1, Lrp3, Atxn1, Nup210, 5730409E04Rik, Rai1, Rpap1, Phka1, Ppm1n, Pgm2, Samd13, Myh4, Ak3, Pabir1, Gid4, Adss1, Pygm,
Atrnl1, Pkdcc, Timmdc1, Sppl2b, Dnajb5, Map2k6, Lrig1, Gpr180, Prss55, Rph3al, Lingo3, Gucy2g, AI464131, Smco1, Pofut2, Palld, Aplp2, Gm13394, Tnfrsf21, Mettl21e, Ankrd40, Adamts15, Gm4691, Trak1, Adra2b,
Tmem266, Itfg2, Rnf123, Mlf1, Gm43726, Prodh, Mtmr10, Tuba8, Zfp606, Calm3, Adck1, H3c14, Gpr157, Srebf1, Serpinb1c, Itm2a, Otub2, Entrep3, Ung, Peli2, Nudt6, Tmem143, Adcy6, Rhoq, Mlxipl,
Col4a2, Gm28438, Me1, Cacng7, Hdac10, Jak2, Col11a1, Wdtc1, Epdr1, Maz, Tube1, Mpst, Ldhd, Mapkap1, Ldha, Tubd1, Il12a, Aldh1l2, Lhx6, Tceal8, Slc39a3, Bpgm, Xlr3b, Tmcc2, Sdhaf3

Down-regulated or lower (250):
Abcg1, Abracl, AC149090.1, Adrb2, Ahnak2, Aif1l, AIM1, Ak4, Aldh1a1, Amy1, Ankrd1, Anxa4, Aph1c, Apobr, Apod, Arhgap44, Arhgap45, Arid5a, Arpp19, Asns, Ass1, Atf3, Atp6v0e, B4galnt1, BC048679,
Bcl3, Btg2, C3ar1, C4b, Ca13, Casp1, Casq2, Ccdc88b, Cd209b, Cd209f, Cd209g, Cd300a, Cd300ld, Cd68, Cdc25b, Cdca4, Cdkn1a, Cds1, Cdyl2, Chac1, Chia1, Chrna1, Chrnb1, Cilp, Cimap3,
Cited2, Clec12a, Clec4a1, Cmtm6, Cp, Cpa3, Cpne2, Cracdl, Ctss, Cx3cl1, Cxcl10, Cybb, Cyfip2, Cpn1, Cyp4v3, Cyth4, Ddhd1, Depdc7, Dhtkd1, Dlc1, Dll1, Dock5, Dock8, Dzip1, Edem1,
Eeig1, Egr1, Elf4, Emb, Errfi1, Erf, Ezr, F2r, Flvcr1, Fnbp1, Fos, Fosb, Galnt17, Gcnt2, Rgs16, Gfpt2, Gimap6, Gmfb, Gpnmb, Gpx3, Gstt1, Hacd4, Hivep3, Hspa5, Hspb7,
Hvcn1, Icam1, Ide, Ier3, Ifi203, Ifi211, Ifitm1, Igha, Ighg2b, Ighg2c, Igkc, Il13ra1, Isg15, Itgb3, Junb, Kank4, Katnal2, Kcnab1, Kcnf1, Kcnk5, Kcnn4, Kif21b, Klf4, Klf5, Klf6,
Krt18, Krt8, Laptm5, Ldlrap1, Lgals3, Lilrb4a, Litaf, Lyz2, Maff, Map1b, Map3k14, Marcksl1, Marveld2, Mcm6, Mcpt4, Mcub, Micall2, Mmp12, Mob3b, Mov10, Mpeg1, Mpzl2, Mpzl3, Ms4a7, Myh3,
Myl12a, Myo1f, Nab2, Nemp1, Neurl3, Nfkb2, Nfya, Ngfr, Niban2, Myc, Nr4a2, Tec, Ogdhl, Otud1, Otulinl, P2rx4, Panx1, Pde4b, Peg10, Pgap6, Pigf, Pkdrej, Pld4, Plekhb1, Plekho2,
Plxna3, Ppp1r1a, Psd, Ptma, Pvr, Pxdc1, Rab15, Rac2, Rai14, Rasa3, Rassf2, Rassf5, Rbm15b, Resf1, Rgs2, Rhpn2, Rnf169, Rpl3, Rrad, Runx1, Runx2, Rybp, Sec61a1, Serpinb1a, Serpine1,
Sh2d4a, Sh3d19, Shroom3, Siah2, Siglec1, Sik1, Sirpa, Skap2, Slc20a1, Slc37a2, Slc43a2, Slc7a1, Sln, Smoc2, Socs3, Srrm4, St6galnac5, Tcf7, Tekt1, Tenm2, Thbs1, Tifa, Tlr2, Tmbim1, Tmem127,
Tmem39a, Tnfaip6, Tnfrsf12a, Tnfrsf1b, Tnfrsf23, Tnnt2, Tpsb2, Trafd1, Trib1, Trib2, Ttc38, Ttc9, Tubb2b, Tyrobp, Ugcg, Unc13d, Utp14b, Wfdc17, Wnt5b, Wsb1, Xbp1, Ywhaz, Zc3hav1, Zdhhc24, Zfp36l1

Gene list: Mirna-Mrna Network Skeletal Aging GSE55163 1
Study: GSE55163
